# Crizotinib (hydrochloride)_NCI-H23

Organism: Homo sapiens
Source: Harmonizome dataset Tahoe Therapeutics Tahoe 100M Perturbation Atlas
Set type: drug perturbation
Association: gene-drug perturbation associations by differential expression of gene following drug perturbation
Measurement: gene expression by RNA-seq

Crizotinib (hydrochloride) perturbation in NCI-H23 cell line (Tahoe Therapeutics)

Increased expression (100):
HSP90AB1, VIM, KRT18, HNRNPA1, RPS3, RPS4X, NPM1, MYH9, RPS8, PABPC1, HSPA8, RPL13A, EEF2, PTMA, RPL4, FLNA, HNRNPA2B1, TFPI2, EEF1G, MCL1, RPS17, AKAP12, RPS27, RPL23, RPL37,
TPM2, RPL37A, TPT1, RPS29, RPL12, RPL11, NACA, RPS10, KDM3A, HNRNPU, RPL31, RPS27A, CEP250, RPS12, MYL12B, PGK1, RPL35A, CALM2, YBX1, RPLP1, SPTAN1, EIF1, SPTBN1, RPS14, OGA,
RPL7, RPL19, PLEC, PPM1B, CTNNB1, HNRNPH1, DNAJC5, RPL38, SNRNP200, TPM3, RPL3, UBC, RSL1D1, RPL26, FKBP4, RPS25, RPS19, RACK1, RPS23, BRD2, RPL14, PPP1R15A, MAGEA4, DNAJA1, RPL41,
DYNC1H1, DDX3X, NAP1L1, NCAPD2, CASC3, PDIA4, HYOU1, NUMA1, INTS6, MYL6, RPS6, GFPT1, SUPT6H, HSPD1, EIF4B, PPME1, HIVEP2, SERINC1, RTN4, APLP2, HNRNPR, CAMTA1, ERGIC3, RPLP2, EZR

Decreased expression (100):
- RAD51B (RAD51 paralog B)
- ITPR2 (inositol 1,4,5-trisphosphate receptor type 2)
- EGR1 (early growth response 1)
- THSD4 (thrombospondin type 1 domain containing 4)
- TANC2 (tetratricopeptide repeat, ankyrin repeat and coiled-coil containing 2)
- IMMP2L (inner mitochondrial membrane peptidase subunit 2)
- OSMR (oncostatin M receptor)
- PDE4D (phosphodiesterase 4D)
- ZCCHC7 (zinc finger CCHC-type containing 7)
- MTHFD1L (methylenetetrahydrofolate dehydrogenase (NADP+ dependent) 1 like)
- GAPDH (glyceraldehyde-3-phosphate dehydrogenase)
- NF1 (neurofibromin 1)
- TAS2R14 (taste 2 receptor member 14)
- PTK2 (protein tyrosine kinase 2)
- HMGA2 (high mobility group AT-hook 2)
- ZBTB20 (zinc finger and BTB domain containing 20)
- EML4 (EMAP like 4)
- RERE (arginine-glutamic acid dipeptide repeats)
- EXOC4 (exocyst complex component 4)
- GRAMD1B (GRAM domain containing 1B)
- POTEF (POTE ankyrin domain family member F)
- PDE10A (phosphodiesterase 10A)
- ERC1 (ELKS/RAB6-interacting/CAST family member 1)
- RIMS2 (regulating synaptic membrane exocytosis 2)
- YBX3 (Y-box binding protein 3)
- PHLDB2 (pleckstrin homology like domain family B member 2)
- ERO1A (endoplasmic reticulum oxidoreductase 1 alpha)
- EGFR (epidermal growth factor receptor)
- SENP6 (SUMO specific peptidase 6)
- AFF3 (ALF transcription elongation factor 3)
- NCOA7 (nuclear receptor coactivator 7)
- USP34 (ubiquitin specific peptidase 34)
- BBX (BBX high mobility group box domain containing)
- ASH1L (ASH1 like histone lysine methyltransferase)
- BPTF (bromodomain PHD finger transcription factor)
- RICTOR (RPTOR independent companion of MTOR complex 2)
- WDR70 (WD repeat domain 70)
- SBF2 (SET binding factor 2)
- PHF21A (PHD finger protein 21A)
- CMSS1 (cms1 ribosomal small subunit homolog)
- PHLDA1 (pleckstrin homology like domain family A member 1)
- TBC1D5 (TBC1 domain family member 5)
- ZNF638 (zinc finger protein 638)
- BABAM2 (BRISC and BRCA1 A complex member 2)
- ATXN1 (ataxin 1)
- CCDC91 (coiled-coil domain containing 91)
- MKLN1 (muskelin 1)
- BIRC6 (baculoviral IAP repeat containing 6)
- EIF4G3 (eukaryotic translation initiation factor 4 gamma 3)
- ATRX (ATRX chromatin remodeler)
- ASAP1 (ArfGAP with SH3 domain, ankyrin repeat and PH domain 1)
- KCNQ5 (potassium voltage-gated channel subfamily Q member 5)
- EHBP1 (EH domain binding protein 1)
- RSF1 (remodeling and spacing factor 1)
- ZMYND8 (zinc finger MYND-type containing 8)
- IGF2 (insulin like growth factor 2)
- SLC38A2 (solute carrier family 38 member 2)
- ATG7 (autophagy related 7)
- ARID2 (AT-rich interaction domain 2)
- BCAS3 (BCAS3 microtubule associated cell migration factor)
- SUPT3H (SPT3 homolog, SAGA and STAGA complex component)
- CSGALNACT1 (chondroitin sulfate N-acetylgalactosaminyltransferase 1)
- DENND5B (DENN domain containing 5B)
- NIPBL (NIPBL cohesin loading factor)
- KDM2A (lysine demethylase 2A)
- FAF1 (Fas associated factor 1)
- ZNF292 (zinc finger protein 292)
- PARD3 (par-3 family cell polarity regulator)
- DNAH14 (dynein axonemal heavy chain 14)
- UBE2H (ubiquitin conjugating enzyme E2 H)
- AP3B1 (adaptor related protein complex 3 subunit beta 1)
- WDPCP (WD repeat containing planar cell polarity effector)
- WWOX (WW domain containing oxidoreductase)
- ZMYM4 (zinc finger MYM-type containing 4)
- RBPJ (recombination signal binding protein for immunoglobulin kappa J region)
- MON2 (MON2 regulator of endosome-to-Golgi trafficking)
- MAP4 (microtubule associated protein 4)
- FCHSD2 (FCH and double SH3 domains 2)
- RYR3 (ryanodine receptor 3)
- CD2AP (CD2 associated protein)
- THOC2 (THO complex subunit 2)
- PFN1 (profilin 1)
- SPIDR (scaffold protein involved in DNA repair)
- SSH2 (slingshot protein phosphatase 2)
- ZNF207 (zinc finger protein 207)
- ARB2A (ARB2 cotranscriptional regulator A)
- RABGAP1L (RAB GTPase activating protein 1 like)
- KCNMA1 (potassium calcium-activated channel subfamily M alpha 1)
- SRGAP1 (SLIT-ROBO Rho GTPase activating protein 1)
- FBXO11 (F-box protein 11)
- PATJ (PATJ crumbs cell polarity complex component)
- TRIO (trio Rho guanine nucleotide exchange factor)
- NBEAL1 (neurobeachin like 1)
- IGF1R (insulin like growth factor 1 receptor)
- SRBD1 (S1 RNA binding domain 1)
- SHANK2 (SH3 and multiple ankyrin repeat domains 2)
- VPS13B (vacuolar protein sorting 13 homolog B)
- THADA (THADA armadillo repeat containing)
- PITPNC1 (phosphatidylinositol transfer protein cytoplasmic 1)
- MMP12 (matrix metallopeptidase 12)
